# LJP009 PC3 24H-GSK-1059615-10

Organism: Homo sapiens
Source: Enrichr library LINCS L1000 Chem Pert
Set type: genes differentially expressed after treatment with a drug or compound
Resource: https://clue.io/

Up-regulated or higher (170):
KDELR3, YIPF3, LIMS1, LGMN, GABARAP, GSDMB, IRS2, RABAC1, CBS, SEL1L3, POLD4, WASF3, SLC38A2, HDAC6, PLXNB2, ADAM28, SEL1L, CYBA, IFI27, OGT, NEAT1, MFAP5, ERGIC3, SLC1A1, ACADVL,
SERPINA3, CDKN1A, PYCR1, SNHG32, PNKP, CPS1, SOX4, AMIGO2, XBP1, ACBD3, GAS1, PDGFRL, VNN1, IGF2BP3, NUPR1, KCNK1, EFNA1, HSD17B11, ATP9A, SUN2, GOLGA5, ZSWIM8, KCNN4, CXCL5, DNAJC12,
GABARAPL1, MAFF, TMEM214, CDKN1C, COL4A1, TPP1, PIK3IP1, PDLIM5, TSPAN8, HSPG2, GOLGB1, MAN2A1, NAV2, EIF4B, PSD3, ARHGEF2, MYO6, TNFRSF21, SRRM2, LXN, NNMT, SLC35F2, GGA1, FOXO4, MAGED2,
ELK3, ST6GALNAC5, LETMD1, GCNT3, GDF15, CTH, CYTH1, IGFBP4, SELENBP1, DUSP6, LY75, CARS1, IDS, MAGEA3, WDTC1, TNFRSF10B, UCP2, RARRES1, ATF4, KDELR2, CALU, RNASE1, C2CD5, SSPN, IRF9,
ITGAV, MLPH, TRAM1, FOXO1, SELENOP, JMJD1C, CSGALNACT1, ESR1, CPSF1, HOOK2, STX1A, HDLBP, RALGDS, YPEL5, PRSS23, SQSTM1, GFPT1, TMBIM6, IVNS1ABP, DOCK9, DNAJB2, LBH, PRKCSH, LGALS4, PMEPA1,
TFF1, COPA, KDELR1, USP9X, MMP7, SLC2A10, IFI6, LRP10, ARFIP2, COL4A2, TSC22D3, KRT19, UFM1, SPATA20, SND1, BHLHE41, SPSB3, FAXDC2, CEACAM6, CCL20, PVALB, XIST, IFITM1, CDKN2A, CDK19,
PHGDH, WDR45, AGR2, OAS1, CCNG2, HBP1, BRD2, PDK4, SAT1, PDZK1IP1, CSNK1D, VILL, TXNIP, LPIN1, SPINK1, ELF1, SEC31A, NOP53, TSPAN13, SERINC3

Down-regulated or lower (162):
ABCE1, ACOT7, ADIRF, ADM, AK4, ALDH1A3, ALDH3A1, ALDH3A2, ASF1A, ATAD2, ATG3, ATP5MC1, BEX3, BNIP3, C1QBP, C6orf62, CA2, CACYBP, CALML3, CALML5, CASP7, CAV1, CBX1, CCDC86, CCNA2,
CCNE2, CDC25A, CDC42, CDC6, CDK4, CENPU, CETN3, CLU, COTL1, COX11, CREB1, CSTA, CTNNAL1, CTSC, CYB5A, CYCS, DHFR, DSCC1, DTL, DUSP1, DUSP14, ECI2, EFEMP1, EGLN3, EIF5A,
EMP2, ENO1, ENPP2, FAM162A, FCER1A, FEN1, FGFBP1, FGFR3, FGL2, FH, FOSL1, FXYD6, GAL, GCH1, GCLM, GINS1, GINS2, GLRX2, GPI, GRPEL1, GUCY1A1, GYG1, H4C3, HIGD1A, HMOX2,
HNRNPD, HPRT1, HSPB8, IDH3A, IL13RA2, KLK8, LCMT2, LMNB1, LMO4, LY6H, MAPKAPK3, MATN2, MCM10, MCM2, MCM4, MCM6, ME2, MICU2, MLLT11, MMP12, MRPL57, MRTO4, MTCH2, MYBL2, NDUFA8,
NDUFAB1, NOP16, NOP56, NREP, ODC1, P2RY2, PAICS, PALLD, PAPSS2, PCCB, PCLAF, PCNA, PDGFRA, PFKP, PFN2, PGAM1, PGK1, PHB1, PHLDA1, PIR, POLE2, POLR3K, PPIF, PTGER4, PTPRZ1,
RADX, RANBP1, RARRES2, RFC3, RGS2, RIOX2, RPL26L1, RRM2, RRS1, S100A2, S100A8, S100A9, SCGB1D2, SCGB2A1, SCN3A, SIVA1, SMAD1, SNRNP25, SNX10, SPRR1A, SRM, STMN1, TCF21, TFDP1, TFRC,
TIMM8B, TJP2, TRIM14, TSEN2, TUBB2A, TUBG1, TYMS, UMPS, UNG, VDAC3, WNT5A, ZMYM2
